7d RGZ
Rattus norvegicus, Enrichr library TG GATES 2020

Set type: genes differentially expressed in rat or human cells and tissues after a compound
Resource: https://toxico.nibiohn.go.jp/english/

Genes (90):
- Abcb1a (ATP binding cassette subfamily B member 1A)
- Acat1 (acetyl-CoA acetyltransferase 1)
- Acsm3 (acyl-CoA synthetase medium-chain family member 3)
- Adig (adipogenin)
- Aig1 (androgen-induced 1)
- Akr1b15 (aldo-keto reductase family 1 member B15)
- Aldh1b1 (aldehyde dehydrogenase 1 family, member B1)
- Alox15 (arachidonate 15-lipoxygenase)
- Apoa4 (apolipoprotein A4)
- Arl16 (ARF like GTPase 16)
- Atp2b2 (ATPase plasma membrane Ca2+ transporting 2)
- Bbs2 (Bardet-Biedl syndrome 2)
- Bst2 (bone marrow stromal cell antigen 2)
- C5l1 (complement C5 like 1)
- Cd74 (CD74 molecule)
- Chchd6 (coiled-coil-helix-coiled-coil-helix domain containing 6)
- Clca2 (chloride channel accessory 2)
- Cmc1 (C-x(9)-C motif containing 1)
- Crot (carnitine O-octanoyltransferase)
- Cxcl12 (C-X-C motif chemokine ligand 12)
- Cyp4a1 (cytochrome P450, family 4, subfamily a, polypeptide 1)
- Dck (deoxycytidine kinase)
- Decr1 (2,4-dienoyl-CoA reductase 1)
- Dennd1b (DENN domain containing 1B)
- Dio1 (iodothyronine deiodinase 1)
- Dpp6 (dipeptidyl peptidase like 6)
- Ech1 (enoyl-CoA hydratase 1)
- Eci1 (enoyl-CoA delta isomerase 1)
- Eif4ebp3 (eukaryotic translation initiation factor 4E binding protein 3)
- Epha3 (Eph receptor A3)
- Eri2 (ERI1 exoribonuclease family member 2)
- Esco2 (establishment of sister chromatid cohesion N-acetyltransferase 2)
- Ethe1 (ETHE1, persulfide dioxygenase)
- Extl1 (exostosin-like glycosyltransferase 1)
- Fabp2 (fatty acid binding protein 2)
- Fzd4 (frizzled class receptor 4)
- Gadd45a (growth arrest and DNA-damage-inducible, alpha)
- Gbp2 (guanylate binding protein 2)
- GM14744
- Gpm6a (glycoprotein m6a)
- Gpnmb (glycoprotein nmb)
- Gramd4 (GRAM domain containing 4)
- Hsd11b2 (hydroxysteroid 11-beta dehydrogenase 2)
- Hsd17b2 (hydroxysteroid (17-beta) dehydrogenase 2)
- Igtp (interferon gamma induced GTPase)
- Il1b (interleukin 1 beta)
- Inhba (inhibin subunit beta A)
- LOC102546992 (uncharacterized LOC102546992)
- Meox2 (mesenchyme homeobox 2)
- METTL7A1
- Mgll (monoglyceride lipase)
- Msh3 (mutS homolog 3)
- Nipal2 (NIPA-like domain containing 2)
- Nrbp2 (nuclear receptor binding protein 2)
- Omd (osteomodulin)
- P2ry2 (purinergic receptor P2Y2)
- Pdp2 (pyruvate dehydrogenase phosphatase catalytic subunit 2)
- Per2 (period circadian regulator 2)
- Pfkfb1 (6-phosphofructo-2-kinase/fructose-2,6-biphosphatase 1)
- Phf19 (PHD finger protein 19)
- Pltp (phospholipid transfer protein)
- Ppp1r10 (protein phosphatase 1, regulatory subunit 10)
- Prcp (prolylcarboxypeptidase)
- Psmb8 (proteasome 20S subunit beta 8)
- Rec114 (REC114 meiotic recombination protein)
- Rell1 (RELT-like 1)
- Retsat (retinol saturase)
- Rnd3 (Rho family GTPase 3)
- Rprm (reprimo, TP53 dependent G2 arrest mediator homolog)
- RT1-Da (RT1 class II, locus Da)
- Sds (serine dehydratase)
- Serf1 (small EDRK-rich factor 1)
- Shb (SH2 domain containing adaptor protein B)
- Skil (SKI-like proto-oncogene)
- Slc12a7 (solute carrier family 12 member 7)
- Slc13a3 (solute carrier family 13 member 3)
- Slc25a12 (solute carrier family 25 member 12)
- Smco4 (single-pass membrane protein with coiled-coil domains 4)
- Spink1 (serine peptidase inhibitor, Kazal type 1)
- Spmip11 (sperm microtubule inner protein 11)
- Tbl1x (transducin (beta)-like 1 X-linked)
- Tmed3 (transmembrane p24 trafficking protein 3)
- Tmem184c (transmembrane protein 184C)
- Tom1l3 (target of myb1 like 3 membrane trafficking protein)
- Trim24 (tripartite motif-containing 24)
- Trim47 (tripartite motif-containing 47)
- Tspan6 (tetraspanin 6)
- Tusc3 (tumor suppressor candidate 3)
- Ugt2b1 (UDP glucuronosyltransferase 2 family, polypeptide B1)
- Vnn1 (vanin 1)
